GNG12
Homo sapiens, CM4AI KOLF21J CRISPRi Gene Perturbation Atlas, Harmonizome

Up-regulated genes (264):
HSD17B11, FOXP3, TEKT5, GNRH2, CIST1, CYYR1, PLGLB2, CATSPERZ, H4C12, IZUMO3, ZNF8, ZNF441, SLC25A31, MROH6, COLEC10, GLUD2, SLC4A3, STARD6, ZC2HC1B, CXCL16, DPP10, TPTE2, PAN3, LILRB3, PABPC4L,
EFCC1, ADAMTSL5, EGLN2, SLC25A12, SUN3, TRIM26, CFD, BLNK, MSX1, ABCA8, DAO, TNR, ERFL, HAND1, ARHGAP36, PON3, TRIM67, UPK1B, ASB4, TMEM235, TRPM8, PRDM1, CYB5D2, RASD1, ADCY4,
VPS36, CSTB, ATP10B, EXOC3L2, LCP1, SMKR1, SLC25A46, MYCBPAP, SRSF1, TOX, ZNF285, SIX3, TMC8, H2AC11, PRSS36, CERS3, GOLGA8K, PPFIA2, OAZ3, EPHA4, FILIP1, KLF4, ZNF132, GPC1, SPX,
SVOP, IL18R1, CCNA1, SMPD3, LSM3, OSR2, PSTK, ZNF705B, SPINK14, TLL2, AGPAT1, PRDM13, OR2H2, C14orf39, XCL1, CXorf58, TWIST1, MINDY4B, H4C15, SLC25A13, PBOV1, RAMP3, CALCRL, GTF3A, CCDC106,
ABCA9, GATD1, QNG1, LAMB4, EFNA1, PRKCA, EPHA6, GALNTL5, FER1L6, SPHK1, C2orf66, NR1I3, ZNF222, HLA-DRA, LECT2, CNTN6, LAPTM5, KCNC2, GPR37, GPNMB, GGA1, ZNF365, GABRR1, GRAPL, RNF112,
LIM2, SGPP2, MUSK, SLC9A2, H4C1, EFCAB6, LEFTY1, TNC, C9orf50, KIRREL2, DGCR6, CCDC88A, CCR3, PMEL, CD7, SLC35G5, GOLGA8T, PSAT1, FERMT3, MUC6, TRMT9B, ATP5MC2, FAM181B, OLIG3, SERPINB3,
CERKL, RPL3L, TMPRSS6, TOP2A, FLRT3, ELOA2, SPDYE6, LRP2, KCNH4, SHBG, CFAP47, PYDC1, CLIP4, VPS9D1, GOLGA6C, C1orf202, TMEM14B, CXCR5, GOLGA8R, CFAP45, IL17C, SLC39A5, CHRDL2, DPPA3, ZC3HAV1L,
TMPRSS15, MORN4, CDH10, TAS2R5, MRPS16, SELE, ANKRD27, FKBP1C, EZHIP, TAS2R31, CYREN, SLC25A2, PABPC1L2A, SULT1E1, LRRD1, SPINK13, SYTL4, KCNK9, HK3, MID2, ULBP1, BNIP5, TBC1D8, STX8, GPR85,
CFAP20DC, SLC4A9, NPFF, EDDM3B, PPP1R42, LRRC63, RTP1, DRC10, EPHA7, HS3ST3A1, TTC28, GUCY1A1, FADS6, ASIC4, SCGB1A1, KLRF1, TFPI, MTX2, RSPH4A, SPACDR, TAS2R1, GTF2H1, PATL2, RNF8, SPAM1,
FAM43A, CCNI2, TPPP2, LPA, SLC7A4, EFNB1, ABCC10, TMEM86B, CHMP4B, GAGE10, HMGCLL1, CTSO, CHRNA1, GRK2, SNX31, P2RY2, DGAT2L6, LCA5, TLDC2, PGBD4, CYBB, EPHB3, GDPD4, MSMP, CRTAP,
IGFBP3, CCSAP, NFE2, CABP4, TMEM119, CACNA1I, PGC, PLAAT2, FOXG1, ELSPBP1, IER5L, SIX6, TMC3, SHISA3
